Organism: Mus musculus
Source: Enrichr library RNAseq Automatic GEO Signatures Mouse
Set type: genes differentially expressed between conditions of a GEO RNA-seq study

Up-regulated or higher (250):
Cd53, Hprt1, Selenof, Ppp1ca, H1f0, RP24-560O24.2, Aebp2, Actg1, Laptm5, Cd3g, Sri, B4galnt1, S100a10, Sh3kbp1, H2-D1, Ubc, Skap1, Cytip, Tmsb10, Itgal, Esyt1, Psmd13, Flna, Vps54, Ppp4c,
Tmed2, Atp6v0e, Cs, Il2rb, Pgk1, Rplp1, Dock10, Stk10, Crip1, Hif1a, Psma6, Zdhhc18, Tnfaip3, Ctla2a, Septin1, Rpl10-ps3, Ptpn22, Sh3bgrl3, Fkbp1a, Madd, Lars2, Odc1, Zyx, Fth1, Esyt2,
Rbm3, B2m, Atp5pb, Mdh2, Ucp2, Shisa5, Rap1b, Ldha, Septin9, Id2, Jpt1, Cfl1, Cd82, S100a11, Cd69, Hnrnpl, Csnk2b, Ube2i, Gm10123, Kcna3, Ppib, Slc25a5, Eno1, Dazap2, Arhgap30,
Fyn, Msn, Arpc4, Cyfip2, Grk6, Gm15500, Gpr183, Icos, Glrx, Hnrnpf, Myl12a, Fxyd5, Ewsr1, Cd2, Surf4, S1pr1, Lsp1, Tnfrsf4, Elavl1, Serpinb1a, Septin11, Arhgef1, Stk17b, Ppp1cc, Cd3e,
Ppp2r1a, Ap2m1, CR936839.1, Atp5f1c, Cers2, Puf60, Arpc5, Cd4, Ptk2b, Il1r2, Il18r1, Arhgdib, Emb, Wdr1, Eif3h, Nbeal2, Sidt2, Tpi1, Peli1, Capzb, Gm10275, Capg, Tnfrsf1b, Jak2, Cd84,
Ppp1r18, Gnb1, Actr3, Lcp1, Fermt3, Rps11, Tmem123, Gm5641, Ly6a, Akr1a1, Ubash3a, Cnn2, Pkp3, Ywhah, Rgs1, Map2k3, Ndfip1, Mbd2, Rac2, Sema4a, Cd48, Lcp2, Dad1, Anxa2, Iqgap2,
Gm2a, Tcf7, Cbfb, Ubb, Elmo1, Trac, Myl6, Samsn1, Gdi1, Ctbp1, Ifngr1, Nfkbia, Edem1, Ptpn7, Prelid1, Ly6e, Eef2, Ftl1, Eeig1, Sumo2, Pfn1, Bsg, Il7r, Prr13, Arid5a,
Gapdh, Glipr2, Hint1, Hnrnpa2b1, Sorl1, Ikzf1, AI467606, Gpx1, Dpysl2, Ostf1, Mta2, Coro1a, Klrc1, Trbc2, H2-K1, Dock2, Limd2, S100a4, Eef1a1, Ets1, Rassf5, Rps3a1, Ptprc, Saraf, Tmsb4x,
Capza1, Tagln2, Bhlhe40, Ppia, Akna, Clic1, Prkar1a, Oaz1, Anxa6, Srgn, Pcbp1, Gem, Tle5, Il2rg, Slfn2, Itm2c, Fam107b, Dgka, Pgam1, Capn2, Atp5f1b, Arl2bp, Hspa8, Gabarap, Ccr2,
Rpl15-ps3, Ccnd3, Pitpnm1, Lck, Prex1, Plp2, Mapkapk3, Camk4, Eif5a, Gnai2, Pkm, Traf1, Itgb7, Cdc42, Rpl27-ps3, Eif3m, Uqcrc1, Myl12b, Cish, Arhgdia, Satb1, Aldoa, Selplg, Cnbp, Cyth4

Down-regulated or lower (250):
GM21962, Camsap2, Neb, Amotl1, Ppl, Zfp457, Luc7l2, Ppig, Snrpd3, Ldlrap1, Ctnnbip1, Acsl1, Habp2, Gm10600, Pard3, Net1, Eif2s2, Ggct, Polr1g, Iffo2, Cd2ap, Rpl27a, Xirp2, Rpl12, Lrrc58,
Ppm1a, Lrp6, Grtp1, Krt23, Ccdc88a, Lce1l, Myot, Abca8a, Tceal9, Usp7, Golim4, C2cd2, Nfe2l1, Itga6, Fstl1, Tmod1, Dag1, Polr2l, Psmc1, Gsk3b, RP23-325D10.3, Ybey, Spag9, Rps20, Fbxw7,
Nucleolin, Zc3h15, Gm14735, Acan, Rock2, Gatad2b, Zbtb20, Myo6, Paqr7, Csnk2a1, Rrbp1, Rere, Pgrmc2, Jmjd8, Hnrnpll, Bace1, Igf1r, Serpina12, Jmy, Mbnl2, Rplp2, Smad5, Strbp, Map1a, Wls,
Oxct1, Ppfibp1, Arhgap32, Gm45038, Setd7, Ptma, Rpl5, Pcolce2, Sfswap, Ttn, Mllt10, Cyp26b1, Map3k20, Nfat5, App, Ulk4, Taok1, Qser1, Flg2, Supt16, Hook3, Ppp2r3a, Akap5, Serbp1, Rora,
Lmbrd2, Dbi, Nsa2, Creg1, Magt1, Gm6142, Adgrl2, Metap2, Sec61g, Fau, Auts2, Tmem63a, Dcaf6, Nbeal1, Cdc42bpa, Pbx1, Dync1h1, Ptms, Nipbl, Zhx3, Dstn, Crybg3, Tmed2b, Kif1b, Afdn,
Ylpm1, Thra, Akap9, Ccdc24, Eea1, Gm12693, Msx1, Hmgn1, Crispld2, Pik3r1, Bri3, Pde4dip, Ktn1, Stx17, Smc1a, Nrdc, Plxna2, Phactr2, Prkar2a, Tns1, Pcm1, Dapl1, Prickle3, Fgd4, Hmgcs1,
Sh3pxd2a, Grip2, Zbed6, Grn, Sfpq, Hypk, Gm28439, Zc3h13, Eif5b, Huwe1, Bach1, Acbd3, Timm22, Arl4a, Tanc1, 1700025G04Rik, Itprid2, Synm, Dmkn, Nfic, Cwf19l2, Osbpl1a, Atp2a1, Myo5a, Mprip,
Pam, Chmp4b, Chd4, Sptbn1, Bptf, Ank3, Mettl16, Tnnt3, Myo18a, Dsp, Enah, Sbsn, Casz1, Syne2, Eef1b2, Arhgef12, Kif1c, Ryr1, Eif3a, Klf4, Iqsec1, Ctnna1, Usp34, Acad9, Enpp2,
Cetn3, Sltm, Phactr4, Zc3h11a, Gm42669, Nedd4, Hexim1, Brd1, Lmod2, Ttc3, Tpm1, Ank, Wdr89, Il6st, Tpm2, Nfia, Ptpn11, Gan, Timp2, Gm37102, Pa2g4, Ankrd23, Wdr26, GM21897, Pdzd2,
Setd1b, Zfp106, Chp2, Golga4, Klf3, Dst, Spink5, Zfp609, Rpl14, Raph1, Baz2b, Sh3d19, Pdap1, Fus, Golgb1, Ap1s3, Herc2, Exph5, mt-Nd2, Cadm3, Nucks1, Tulp4, Llph, Cnot12, Cltb

Gene list: Commensal Skin Fungi Psoriasiform GSE144850 5
Study: GSE144850
